# K562 AZD1480 100NM 24H

Organism: Homo sapiens
Source: Enrichr library Sciplex Drug Perturbation Signatures 2025
Set type: genes differentially expressed after treatment with a drug or compound
Resource: https://jaspar.elixir.no/

Up-regulated or higher (500):
AATF ABCC4 ABHD2 ABHD5 ACACA ACLY ACSM3 ACTR2 ACVR2B ADAM17 ADAM9 ADAMTSL4 ADGRB3 ADGRV1 ADNP AFG2A AGAP1 AIFM1 AKAP9 ANKRD11 ANKRD17 ANKRD27 ANKS1A ANP32B AP2A1
AP3M1 ARAP3 ARFGEF1 ARHGAP11B ARHGAP6 ARID1B ARID4B ARMC8 ARPP19 ASH1L ASXL1 ASXL2 ATAD2 ATF5 ATP11B ATP5F1E ATP5MG ATP6V0A1 ATP6V1D BAZ2A BCCIP BCL2L1 BCOR BCR BICD1
BLM BLVRB BMP2K BRI3BP C1RL CA8 CAMTA1 CAPZB CARM1 CCDC12 CCDC138 CCDC47 CCND3 CCNI CCT2 CD46 CDC16 CDC42BPA CDK1 CDK5RAP2 CENPE CENPF CENPP CEP350 CEP72
CHD7 CHORDC1 CHPT1 CHTF8 CKAP2 CLCC1 CLEC16A CLNS1A CLPX CLSPN CMIP CNST COCH COG7 COP1 CPPED1 CREB1 CREB5 CSNK2A2 CTCFL CTDSP1 CTPS2 CUX1 CYB5B CYSTM1
DDX10 DDX17 DDX42 DDX56 DGKD DHRS3 DIAPH3 DKC1 DMXL2 DNAH8 DNAJC7 DOCK9 DROSHA DSTYK E2F3 EIF2B3 EIF3G EIF3I EIF6 ELF2 ELP3 EML2 ENOPH1 EPHB6 ESF1
EVL EXOC6 EZR FAF1 FAM13B FAM178B FANCC FARP2 FARS2 FARSB FBH1 FBXL18 FBXW5 FBXW8 FDXR FGFR1OP2 FHIT FIRRM FLNA FOSL1 FOXO3 FOXP1 FYN G3BP2 GABPB2
GALNT15 GANAB GATAD1 GATAD2A GEN1 GMNN GMPR GMPS GNAQ GOLGA4 GOLGA8A GOLIM4 GRB10 GSE1 GTF2F2 GTF3C1 H2AC6 H2AZ1 HACD3 HADHA HBE1 HDAC2 HDDC2 HDGF HDLBP
HELZ HERC4 HIBADH HIC2 HIRA HMBOX1 HNRNPD HP1BP3 HSPA4 HYCC2 IGF2BP3 ILF3 IMMP2L INTS9 IQCE IQGAP2 IREB2 ISG20L2 JARID2 KATNIP KCMF1 KCNK5 KDM5B KHSRP KIAA1191
KIF15 KIF18B KIF24 KLHL18 KLHL20 KLHL8 KMT2A LARP1 LARP1B LATS1 LDAH LETMD1 LIN52 LIN9 LONP1 LRBA LRPPRC LYPLA1 LYRM4 MAD1L1 MAML2 MAN1A1 MAP2K5 MAP4K5 MAPK1
MARCHF6 MARK2 MBNL1 MCF2L2 MCM4 MCM8 MECP2 MED25 MEF2C MFGE8 MGA MOB1B MOB3B MPV17 MTCH2 MTDH MTHFD1 MTHFD1L N4BP2L2 NAA40 NCAPD2 NCOA2 NCOA6 NCOR1 NDC1
NDUFAF6 NECTIN2 NEK7 NFATC2IP NFIA NFX1 NMT2 NPC1 NPR2 NQO2 NRF1 NSD2 NSD3 NSMAF NUCKS1 NUMBL NUP214 NUP62 NUP88 NUP98 OLA1 ORC5 OTUD5 OXCT1 OXR1
PCMTD1 PCNT PCNX4 PDCD10 PDCD2 PDE7A PDS5A PDS5B PDZD8 PEX6 PGAP2 PHB2 PI4KA PICALM PIKFYVE PIM2 PIP5K1A PITX1 PKN1 PLEKHA5 PLEKHM2 PMEPA1 PMS1 PNPT1 POLR3A
POU2F1 PPFIA1 PPM1E PPM1F PPM1G PPP1R12B PPP1R9B PPP2R2A PPP2R5E PPP5C PPP6R3 PRAME PRIM2 PRKAR2A PRKCA PRKCB PRKRIP1 PROS1 PRPF3 PRPF40A PRPF40B PRR11 PSEN1 PSMA1 PSMB2
PSMD8 PTTG1IP PUM2 PUS7 QSER1 RAB6A RABGAP1L RACK1 RAD54L RALGAPB RAP1A RAVER2 RB1CC1 RBBP4 RBBP6 RBFOX2 RBL1 RBM5 RCC2 RCOR1 RETREG3 RFWD3 RHOBTB3 RIC1 RICTOR
RIOK2 RIPOR3 RMDN3 RNF217 RNF24 RPAP2 RPL10A RPL14 RPL23A RPL32 RPS11 RPS2 RPS27 RPSA RREB1 RSRC1 SAFB SAPCD2 SATB2 SBNO1 SCAF11 SCD SCFD2 SEC31A SELENOI
SETD2 SF3B3 SFI1 SFMBT2 SHTN1 SIRT1 SIRT7 SKA2 SKIC3 SLC10A7 SLC22A4 SLC25A33 SLC25A37 SLC25A43 SLC33A1 SLC35D1 SLC35E2B SLC35F2 SLC38A9 SLC9A2 SLC9D1 SLK SLTM SMARCA2 SMARCA5
SMARCC2 SMC4 SMIM44 SNAPC3 SNAPC4 SOS2 SPAST SPATS2 SPC25 SPG11 SPIDR SPRED2 SQSTM1 SRPK1 SRPK2 SRRM1 SS18 SSB SSBP4 SSH2 ST3GAL3 STAT5B STK24 STMN1 STRN
STX8 STXBP5 STYXL1 SUCLG2 SUPT16H SYPL1 TAMM41 TARS1 TAX1BP1 TCERG1 TEC TEX2 TFRC THOC2 TIAL1 TMEM131L TMEM135 TMEM165 TMEM181 TNNT1 TOP2A TOP2B TPM3 TRAPPC9 TRIR
TSEN2 TTC9C TUBA1B UBA52 UBAC1 UBAP2 UBE2B UBE2D2 UBE2K UBE2N UBE3C UBR5 UBXN4 UGGT1 UNC13D URB1 USP33 USP37 USP7 UTP20 VAC14 VAPA VHL VPS13C VPS13D
VPS25 VRK3 VTI1A VWA8 WAPL WASL WDR12 WDR33 WRN WT1 XKR3 XPO1 YWHAB ZC3H7B ZFPM1 ZMYND8 ZNF148 ZNF195 ZNF207 ZNF217 ZNF562 ZNF609 ZNF644 ZNF800 ZSCAN5A

Down-regulated or lower (500):
AAK1, ABL2, ACBD6, ACSS2, ADGRE5, AFMID, AK1, ALDOC, ALMS1, ANAPC5, ANK1, ANKIB1, ANKRD12, ANTXR2, AP2A2, AP3B1, AP3D1, APLP2, ARHGEF11, ARHGEF2, ARL15, ASPM, ATAD2B, ATG10, ATP13A3,
ATP2B1, ATP2B4, ATP5F1B, ATP5F1C, ATP5F1D, ATP9B, ATXN2, B4GALT5, BAZ1A, BAZ2B, BCAT1, BICRAL, BIN3, BMPR2, BRAF, BUB1, CALN1, CALR, CALU, CAMKMT, CAMSAP2, CANX, CAPZA1, CARS1, CASP8AP2,
CASS4, CAVIN1, CBFA2T2, CBL, CCNL2, CCNY, CD2AP, CD58, CDC27, CDC5L, CDK19, CEP135, CEP192, CEP95, CFH, CLASP2, CLINT1, CMTM4, CNOT10, CNTNAP2, COMMD10, COMT, COPA, COPE, COPG1,
CPED1, CREB3L2, CREG1, CRKL, CSE1L, CTSD, CUL3, CYBA, DARS1, DAXX, DCHS2, DENND1A, DENND4C, DGCR2, DIAPH1, DIP2B, DLG5, DLGAP4, DLK1, DNA2, DNAJC6, DNM2, DOCK11, DSG2, DTNBP1,
DYNC1H1, DYNC1LI2, DYNC2I1, ECPAS, EDEM3, EEF1B2, EEF1D, EEF2, EFTUD2, EIF1, EIF3M, EIF4G1, ELOVL6, ELP4, EMSY, ENO1, ENSA, EP300, EP400, EPB41, EPB41L2, EPC2, EPRS1, ERGIC1, ERMAP,
ESCO1, ETFA, EVI5, EXOSC7, FAM120B, FAM13A, FAM168B, FANCI, FASTKD1, FBXL13, FBXL2, FBXL20, FBXL4, FBXO11, FBXO17, FBXO22, FBXO28, FBXO42, FBXW11, FBXW7, FKBP5, FNDC3A, FOXK2, FRRS1, FRS2,
FTH1, FTO, FUT8, FXR1, GALNTL6, GAN, GAPDH, GART, GDA, GDI2, GDNF, GFPT1, GGNBP2, GGT7, GIPR, GLUL, GLYR1, GNAS, GON4L, GORASP2, GPBP1, GPC5, GRAP2, GSK3B, GSPT1,
GTF3C2, H3-3B, HADHB, HBG2, HDAC8, HLCS, HMGCR, HNRNPA2B1, HNRNPC, HNRNPF, HNRNPR, HNRNPU, HPS1, HSP90AA1, HSP90B1, HSPA5, HSPG2, ICE2, IGF1R, IL10RB, ILRUN, IQGAP1, ITM2B, ITPRIP, JAK1,
JUND, KANSL1, KATNBL1, KDM2A, KDM3B, KIAA1328, KIF13A, KIF20B, KIF2C, KLHDC10, KLHL22, KLHL36, KMT2C, KMT2E, KRCC1, KRT8, KSR1, L2HGDH, LAMP2, LDLR, LEPROT, LIMS1, LOC112694756, LONP2, LPIN2,
LRRFIP1, MACF1, MAN1A2, MAP3K14, MAPK8, MAPKAP1, MARCHF3, MARF1, MARK3, MAST2, MAU2, MBNL2, MBOAT7, MCU, MED12, MED13, METTL15, METTL25B, MICU1, MKI67, MKLN1, MLXIP, MPHOSPH9, MRPL13, MRPS25,
MSN, MTR, MUSK, MYDGF, MYH9, MYO19, MYO1E, NAMPT, NAV1, NBAS, NCALD, NCKAP1, NCOA3, NDC80, NDFIP1, NDUFS4, NEBL, NEK1, NF1, NFAT5, NFATC3, NFE2, NFYC, NIBAN1, NLRP1,
NMT1, NMU, NOL10, NOL4L, NOL9, NOSIP, NPLOC4, NPRL3, NR2C1, NR6A1, NT5C2, NUP205, OCIAD1, ORC3, OS9, OSBPL3, OSBPL8, OSBPL9, P4HA1, P4HB, PABPC1L, PABPC4, PARN, PBK, PBRM1,
PCSK7, PDE3B, PDE6D, PDIA3, PDPK1, PDXDC1, PDXK, PEX14, PFDN1, PGK1, PGRMC2, PHC3, PHF20, PHF21A, PHF3, PHKB, PIAS1, PIBF1, PIGU, PKM, PLCL1, PLEKHB2, PLOD1, PNISR, POGZ,
POLH, POLR2E, PPIP5K2, PPM1H, PPP2R5C, PPP4R1, PRELID2, PRKAR1B, PRKAR2B, PRKCSH, PRMT9, PRRC2C, PSMD5, PSME4, PTMS, PTPN12, PTPRA, PTPRJ, QRICH1, RAB27A, RAB28, RABEPK, RAD51B, RALGDS, RALY,
RANBP9, RBM15, RBM20, RBM25, RCC1, RHAG, RHBDD2, RHEB, RIMKLB, RIPK1, RNF121, RNF168, ROCK2, RPAP1, RPL18, RPL28, RPL37A, RPL7A, RPLP0, RPLP1, RPS18, RPS27A, RPS6, RPS7, RPS8,
RSL24D1, RSRP1, RUVBL2, S100PBP, SAMSN1, SCARB1, SCG3, SCN9A, SEC16A, SEMA4B, SENP7, SEPTIN9, SETD5, SGMS1, SHLD2, SIK2, SLC16A1, SLC19A1, SLC1A5, SLC25A16, SLC25A21, SLC2A3, SLC35D4, SLC38A1, SLC52A2,
SLC7A1, SLC7A11, SMC1A, SMG1, SMIM14, SMURF1, SMYD3, SND1, SNRNP40, SNX29, SNX8, SOD2, SORCS1, SORT1, SOS1, SPAG9, SPIRE1, SPPL3, SPTLC1, SRGN, SRRM2, STIP1, STK38, STRN3, SUGCT,
SUGP2, SUSD1, TAB2, TAF1, TANK, TBC1D22A, TBC1D23, TBCD, TEAD1, TGFB1, TGFBR3, THEM4, TIMP1, TKT, TMBIM6, TMX1, TNRC6B, TOP1, TP53BP1, TPD52L1, TPST2, TRAPPC10, TRAPPC8, TRIM24, TRIM38,
TRIP11, TRIT1, TSC22D2, TTC17, TTC3, UBA6, UBAC2, UBE2L3, UBE2R2, UBE2Z, UBR1, UBR4, UBTF, UNK, USP34, USP45, USP47, USP6NL, UVRAG, VCL, VEZT, VPS13B, WAC, WDFY2, WDR26,
WDR70, WSB1, WTAP, WWC2, XPNPEP3, XPOT, XRCC5, YARS1, YES1, YWHAZ, ZBTB20, ZC3HC1, ZDHHC14, ZDHHC3, ZEB2, ZFAND6, ZFC3H1, ZFP36L1, ZFPM2, ZFYVE28, ZNF106, ZNF292, ZNF33A, ZNF346, ZNF367
